# pyrantel

Organism: Homo sapiens
Source: DSigDB
Evidence: expression signature from Connectivity Map microarrays

Down in HL60 cells (35):
- ATP5F1D (ATP synthase F1 subunit delta)
- AZU1 (azurocidin 1)
- BOP1 (BOP1 ribosomal biogenesis factor)
- CAMK1 (calcium/calmodulin dependent protein kinase I)
- CCDC22 (CCC complex scaffolding subunit CCDC22)
- CFD (complement factor D)
- CLPTM1 (CLPTM1 regulator of GABA type A receptor forward trafficking)
- COPE (coat protein complex I subunit epsilon)
- COTL1 (coactosin like F-actin binding protein 1)
- CST3 (cystatin C)
- DNM1 (dynamin 1)
- DPM3 (dolichyl-phosphate mannosyltransferase subunit 3, regulatory)
- EIF4ENIF1 (eukaryotic translation initiation factor 4E nuclear import factor 1)
- ELANE (elastase, neutrophil expressed)
- GFUS (GDP-L-fucose synthase)
- GRK6 (G protein-coupled receptor kinase 6)
- KLF13 (KLF transcription factor 13)
- LINC00273 (long independently transcribed non-coding RNA 273)
- LPCAT4 (lysophosphatidylcholine acyltransferase 4)
- MAP1S (microtubule associated protein 1S)
- MED16 (mediator complex subunit 16)
- MYG1 (MYG1 exonuclease)
- NT5DC2 (5'-nucleotidase domain containing 2)
- PRKCSH (PRKCSH beta subunit of glucosidase II)
- PRTN3 (proteinase 3)
- PSTPIP1 (proline-serine-threonine phosphatase interacting protein 1)
- RABGGTA (Rab geranylgeranyltransferase subunit alpha)
- RASGRP2 (RAS guanyl releasing protein 2)
- SLC16A3 (solute carrier family 16 member 3)
- STXBP2 (syntaxin binding protein 2)
- TGFB1 (transforming growth factor beta 1)
- TRIM28 (tripartite motif containing 28)
- VARS1 (valyl-tRNA synthetase 1)
- WDR18 (WD repeat domain 18)
- YIPF3 (Yip1 domain family member 3)

Up in HL60 cells (39):
TRA2A, SNRPE, C6orf62, CXCL8, RPL37A, IER3IP1, RGS1, TCP1, CTNNB1, UTP18, PGK1, EEF1E1, HSP90B1, VDAC3, ANKRD12, GGCX, ENO1, EIF5B, NUCKS1, RPAIN, RPL27A, MCL1, SLC39A8, SNORA29, ATP6V0E1,
PRRC2C, SRR, MAFF, ADAM10, OPHN1, TRAM1, RPS10, RPL38, FBXO11, RHEB, RPS11, PMCH, RPL14, TXN

Down in MCF7 cells (1):
LINC00273
